Set: KMT2C
Species: Homo sapiens
Database: Harmonizome dataset LINCS L1000 CMAP CRISPR Knockout Consensus Signatures
Description: lysine (K)-specific methyltransferase 2C. This gene is a member of the myeloid/lymphoid or mixed-lineage leukemia (MLL) family and encodes a nuclear protein with an AT hook DNA-binding domain, a DHHC-type zinc finger, six PHD-type zinc fingers, a SET domain, a post-SET domain and a RING-type zinc finger. This protein is a member of the ASC-2/NCOA6 complex (ASCOM), which possesses histone methylation activity and is involved in transcriptional coactivation. [provided by RefSeq, Jul 2008] (NCBI Entrez Gene Database, 58508)
Link: https://ncbi.nlm.nih.gov/gene/58508
Set type: gene perturbation
Association: gene-gene associations by differential expression of gene A following perturbation of gene B
Measurement: gene expression by L1000 assay

Increased expression (249):
MAP7, XIC, CHAC1, ARHGAP29, HSPA1A, IFI27, RHOBTB3, PODXL, SCGB2A2, CPE, SCGB1D2, AZGP1, TMSB15A, SST, SCGB2A1, SGK1, GREM1, MMP1, MGLL, GULP1, GNAS, GPC3, SERPINA1, ISG15, MT1M,
ATF3, ADIRF, SLC38A1, RET, LMO2, RAPGEF5, SCG5, OXTR, SMC1A, TPPP3, DOCK9, ACKR3, RGS5, CXCL14, MSLN, PELI1, ASS1, LYPD1, ENPP1, PROM1, ALDH7A1, SERPINA5, DYNLL1, IGF2BP3, PNN,
COL14A1, PDZD2, DNAJC12, CFB, RGCC, KLK6, REEP1, FOLR1, CRIP1, TCIM, ADGRF5, HTATIP2, RFTN1, PUDP, ECM1, PDZK1, FN1, AGT, SLC30A1, NECTIN3, PEG10, MAGEA3, SERPINI1, SGCE, APOLD1,
TMEM176B, IER5, PLAAT3, APOA1, ARID4A, EGFL6, TCP1, DNAJA3, MT1E, ADO, EFNA1, RIPK2, GCH1, CHKA, IFIT1, DDX3X, HOXD1, TM4SF1, CRABP2, CLU, SLC1A1, PCK1, TSPAN12, PLIN2, ALB,
NNMT, GAL, FABP4, NEAT1, IL6, PDZRN3, SEMA6A, HOXC6, NUDT9, FBXL12, RND3, DLK1, MUC16, EPB41L3, L1CAM, SLC38A2, SASH1, CPB1, RRAGC, RTN2, ATP6V1C1, SPRY1, PEG3, NOTCH2NLA, ITPRID2,
SPINK1, DPP4, IL17RB, MRPS30, NBPF10, ETS2, SERPINA6, TWIST1, GOLGA8H, CP, COL15A1, GOLT1B, MAFB, FZD10, ANGPT2, TSC22D2, RUFY3, HNRNPA1, RGS16, CD40, GRAMD2B, PCSK6, LIMCH1, NCALD, PRSS3,
FILIP1L, KLK5, ADGRG2, TSC22D1, STC2, CLDN3, PICALM, SWAP70, CYB5R2, SLC19A2, SLC35G2, SCUBE2, SDCBP, CCN2, CCNA2, ZNF302, EGR3, WDR19, CDKN2C, PPFIA1, SNAI2, MATN2, ZFPM2, EGR2, ASRGL1,
LAMA5, PDGFRA, NTRK2, SLC39A6, APOB, GOLGA8A, COL1A1, AQP1, RPS6KA2, HP, CADM1, RCAN2, TRIM36, FGF13, MYC, PON3, KHDRBS3, SS18L1, RRAD, FBXO2, CSRP2, PRRC2C, SOX17, SPRY4, NMNAT2,
AGAP1, ADGRL4, HSD17B2, FRZB, PNOC, ST6GALNAC5, CMTM6, CTH, ABAT, CHN1, ID2, KLK8, RYBP, PGBD5, ANO1, ANKS1A, CLIC5, GUCY1A1, MAGEA1, CLGN, SPON1, RBM34, TNFAIP6, CYP26B1, BMP2,
AHCYL1, CTSV, TENT4A, CD34, MTF2, DDAH1, GPR37, DNAJA1, CCT5, CBX1, KLK7, SLC43A3, MIR22HG, ANK2, UGT2B28, PAEP, CDH5, MSN, GNG11, IMPA1, HNRNPDL, LUM, ITIH5, TCTA

Decreased expression (249):
RPS4Y1, CSTA, TUBB6, S100A8, EIF1AY, KDM5D, COG7, SRC, LGALS13, TPM2, LITAF, CCL5, KRT13, LYZ, CST7, CPA3, IL2RG, CD2, SDC1, NKG7, LSP1, IGFBP2, ZNF274, GZMK, PPBP,
HBB, PRF1, HBD, CD3E, TIMM22, PRPF4, APOBEC3G, IL7R, PLN, KRT6A, RPL36, ACTG2, SELENOW, TARP, CYP1B1, GNLY, DDX3Y, TESC, DES, MMP12, CD8A, IL2RB, IKBKE, GPX2, SIRT3,
ENO2, FCER1A, SLC4A1, MNDA, S100A9, ALOX5AP, CXCL5, PAK1, NIBAN1, FCN1, SLC47A1, TRMT2B, EIF5A, NQO1, COCH, TRIM16, KRT5, TMEM158, NUSAP1, SVIL, CYBB, KCNMB1, ABCC5, AKR1B10, LCN2,
GZMA, ADORA2B, GZMH, MUC5B, CD48, SPINT2, E2F2, GYPC, CTSW, CSGALNACT1, RGS10, MUC5AC, FLNA, RCAN1, USP9Y, CNN1, NME4, MSMB, FERMT1, GCA, DUOX2, CTSH, LTF, LST1, BCL11B,
C2CD2, IGLL1, TGFA, AHSP, C1QA, PRKCQ, GALNT12, STAT4, CRYBG1, GNPTAB, LMOD1, TGFBR2, JCHAIN, SIDT1, ITGAM, SPRR1B, IFITM2, CASP2, ABCC3, CCR5, ALDH1A3, BCL2A1, MMP9, PF4, GCLC,
CAMK2N1, MACROH2A2, POLE3, GALNT10, TSPOAP1, NKX3-1, PHB2, PTGES, ACTN1, TCN1, AMPD1, DHRS3, LTA4H, PLAUR, LY9, SORBS1, FCER1G, FGFBP1, PTPN22, MRPS16, CTSB, ATP8B4, HLA-DQA1, POLR2L, PRKCA,
PRTN3, SNRPD2, DCTD, ADGRE1, GSAP, TMC5, FPGS, LBH, SDHAF3, APOC1, DENND2B, CDC25B, KCNN4, CTSS, ALDH3A1, LSM1, FBN2, ALAS2, SMAGP, C1QB, SLC6A8, RNF125, FBXO11, LAIR2, LCP2,
IFITM1, MDFIC, TARBP1, RAB27A, CFD, CSF2RB, IRF2, BLVRB, PLBD1, CREB3L1, CAPG, DHTKD1, FPR1, FCMR, ALOX5, TCL1B, IL18, CA12, CLEC4A, RXRA, ENC1, HSPB7, GPR65, AVPI1, SPART,
LSR, TLR4, ITGA8, XCL1, SRPX, KRT81, KRT15, CTSD, TMEM38B, CEMIP, IL1RN, TENT5C, CD7, FYB1, CCDC85B, TMEM14B, MPO, CD96, UBE2M, FCGR2B, CLEC5A, LILRA2, LARS1, PLIN3, XPO7,
DNAJC9, KLRB1, CD247, RPS17, RHOB, IGSF6, SELL, DIPK1A, DNTT, RBM3, XYLT1, CTSG, CD3D, PYCARD, KLRD1, TMED3, TLE5, CMPK1, CCP110, IGFBP5, MMP8, DCAF16, EFEMP1, PALB2
